Organism: Homo sapiens
Source: Harmonizome dataset Tahoe Therapeutics Tahoe 100M Perturbation Atlas
Set type: drug perturbation
Association: gene-drug perturbation associations by differential expression of gene following drug perturbation
Measurement: gene expression by RNA-seq

Increased expression (100):
HSP90AB1 NAMPT NPM1 LAMP2 FNIP1 MYH9 ATP13A3 GOLGA4 ARRDC3 HIF1A RB1CC1 ARL6IP1 PPP1R15A SPAG9 FHIP1A HIVEP2 TPM3 LCORL APLP2 CENPF OGA APP STC1 USP9X JMJD1C
SFTPA2 IGF2R TRIO PJA2 SET CHD1 ITGB1 TPM4 RPS6KA3 ZFC3H1 IPO7 HSPD1 KDM3A ATP2B1 EEF1A1 CREBRF CLTC PDIA6 CKAP5 ACTR3 ANLN NCKAP1 NUP153 ZNF292 MYL6
AKT3 USP37 CRY1 ELF2 GAS2L3 YWHAE EPS8 CUL3 MATR3 HBS1L TOP2B RSL1D1 RBPJ SNX9 ACSL3 POTEF RPL4 ITCH AKAP12 KDM6A RAB8B CALM2 XRCC6 ZNF654 RAB10
KIF4A CTNNB1 TTK ADAM17 SUCO SERINC1 DDX3X NR3C1 NCAPG2 GPBP1 PPARD IARS1 GADD45B DCAF7 RARS2 RICTOR FOXO3 DIAPH3 CDK19 PTGES3 SMG1 CALR UBQLN1 ESYT2 ABTB3

Decreased expression (100):
GAPDH, FN1, VIM, MARCKS, BICC1, TMSB10, FRMD4A, HLA-B, TANC2, IMMP2L, RNF213, ZMYND8, GLIS3, IQCJ-SCHIP1, IGFBP3, FTH1, IFIT3, LRRFIP1, IFIT2, COL6A3, FTL, PARP14, SPARC, CADM1, EIF2AK2,
TENT5A, TNS3, EGR1, RPS6, CTSD, PLIN2, C3, EXT1, DIAPH2, IFITM1, ABCA1, HLA-A, MAML2, IFITM3, MT2A, ATRX, RPLP1, HLA-E, NAV1, IFI16, PSD3, TPT1, LDHA, SERPINE1, PMP22,
NHS, GRIN2A, ZFP36L1, QKI, NABP1, RAI14, RPL35A, RAD51B, ZNFX1, LRRC7, RPLP2, RPS12, IFI6, FBXO32, RPS24, IER3, DCBLD2, SMAD3, TIMP2, SP100, COL1A1, TFPI, ADAM12, EEF2, DST,
HILPDA, SVIL, RPS19, RIGI, ANKS1B, ASPH, TNFSF10, EGFR, N4BP2L2, PNRC1, STAT1, LOC112694756, NRP1, HMGA2, PRKN, AUTS2, SDK1, RPL36A, ATXN1, VMP1, ERO1A, LOX, UBE2E2, NCOA7, PLSCR1

Set: Phenylephrine (hydrochloride)_SNU-423
Phenylephrine (hydrochloride) perturbation in SNU-423 cell line (Tahoe Therapeutics)
